SNX6
Homo sapiens, Harmonizome dataset CM4AI KOLF21J CRISPRi Gene Perturbation Atlas

sorting nexin 6. This gene encodes a member of the sorting nexin family. Members of this family contain a phox (PX) domain, which is a phosphoinositide binding domain, and are involved in intracellular trafficking. This protein associates with the long isoform of the leptin receptor, the transforming growth factor-beta family of receptor serine-threonine kinases, and with receptor tyrosine kinases for platelet-derived growth factor, insulin, and epidermal growth factor. This protein may form oligomeric complexes with family member proteins through interactions of both the PX domain and the coiled coil regions of the molecules. Translocation of this protein from the cytoplasm to the nucleus occurs after binding to proviral integration site 1 protein. This gene results in two transcripts encoding two distinct isoforms. [provided by RefSeq, Jul 2008] (NCBI Entrez Gene Database, 58533)

Set type: gene perturbation
Association: gene-gene perturbation associations by differential expression of gene A following perturbation of gene B
Measurement: gene expression by RNA-seq

Increased expression (273):
MAP3K6, TRIM17, HOMER3, UGT1A4, PCDHB1, ATXN7L3, OR2B6, UPB1, TM4SF20, ADTRP, VSTM2A, ZNF560, SPINK6, FGD2, DNAJC5B, NTRK2, NTRK1, CFHR4, TMPRSS11D, HRH4, ENPP3, RBM19, RBM11, NOTO, CHADL,
DNAJC5G, AADACL4, KCNJ8, VCP, FAM181B, NMUR1, RTP3, STAP2, PLA2G10, CCDC83, IL23R, CYSRT1, HRC, OR51A4, IL2RB, NCCRP1, CCDC38, PAX3, FAM90A1, HCRTR2, TRIM72, RFPL3, INS, F7, KANTR,
MS4A15, PHYHIPL, ATP8B4, ACADL, P2RY2, LOC114841035, VN1R1, ACER3, UNC5CL, GIPR, PROC, PIRT, ASB9, FOXC2, RASD1, SMTNL1, F5, PHF14, ZIC2, FKBP6, SPMIP8, C17orf114, SMIM35, IQCN, MUCL3,
NFILZ, GBA1, POU2AF3, HJV, CBLIF, HAO2, GATA2, ACE2, THPO, AMBP, C5orf52, CIMAP2, IFIT2, OASL, ATP13A4, FPR3, ZNF98, ARHGDIB, SLC22A11, CD48, C10orf67, OVOL3, GDF6, FGFBP1, C9,
BARX1, CCR9, TMEM179, GJD2, PRR4, FAM186B, ZAN, GHRHR, SLC22A16, CAMK2B, SAMD9, KRTAP5-11, MLIP, ARHGAP20, MRLN, FBXO47, KLK14, RAD21L1, CCL27, FNDC1, NBPF8, HTR1B, ZC3H12D, HLA-DOB, DES,
PCDHGB5, CALR3, PCDHGB2, THBD, KLF1, FAM177B, MAMDC4, ADAM2, KLHL1, GLOD5, CDHR4, LCN1, WFDC6, SLC11A1, CBX8, SLC22A24, ISL2, VWA3B, GRIN1, OR56A3, DRD3, TBXA2R, COX6A2, GNG8, GDPD4,
HSPB2, ZPBP, STRC, SNTN, SLC28A1, SYTL3, CLCNKA, TMEM156, DAND5, LRRC24, RSPH6A, ADAM21, ADAM29, ITGAD, POPDC2, LPA, NLRP5, CHST5, CCNA1, WNT10B, KLHDC1, KMO, MOS, NCOA6, UBXN10,
DND1, ADGRD1, PRTN3, TMEM31, TMIGD3, MYADML2, TBC1D28, AOC3, CASQ1, ABCA13, ADGRB1, ANKRD45, ACSL1, CRTC2, NOL4L, RUBCNL, CNNM1, CFAP73, EPAS1, ZCCHC8, TLE2, NOS1AP, VTI1B, THG1L, RCAN2,
DEPDC1B, NUP210L, EOLA2, TMEM64, PBX1, SLC20A2, FAM78A, FCRLB, C8orf76, NRG2, TAB3, CNOT2, LRR1, H3C2, RBM27, ZFP42, SYNM, LYRM9, RSPO2, THADA, ARFGEF1, MED18, SORT1, C19orf25, SLC38A1,
PFDN2, ANGEL2, SPRY2, ISM1, LARP4, GATD1, S100A6, SGPP1, NUP160, SYDE1, LBR, FBXL19, ZNRF1, UBQLN4, HLA-B, SNX16, TBC1D23, PAQR9, NAIF1, RALY, UHMK1, METRNL, ZNF254, MAP1B, ZRSR2,
DDIT4, SYNPO2, NAA60, ANO8, C14orf39, FKTN, FDXACB1, ZNF497, IFIH1, MYO15A, MESP2, ALKAL1, VENTX, CDKL4, ZNG1F, CYP46A1, ANKRD33B, MED23, ZNF318, COX16, ZNG1C, ERICH2, KRTCAP3

Decreased expression (126):
TSSK3, CAMTA2, WDR53, TRHDE, ARSK, AUNIP, SHROOM2, STOX1, IL12RB2, SLC5A10, HCN2, SNX6, CCDC171, UTF1, PAM16, SLC43A2, BMF, ALKBH5, SCN3B, SLC6A3, ARMCX6, CD5, SOX7, PSMA8, SERF1B,
TNC, IL18R1, C12orf42, ANK1, PANO1, KCNIP2, GLUD1, ZNF404, DHDH, CRYAB, TMEM229B, SEMA3B, PPP1R14C, SLC45A1, PCDHGC3, ZNF446, TP63, ODAD1, MYORG, C10orf105, TMEM278, CAGE1, TFEB, CD177, CTSO,
C5orf58, BEST2, NR1D1, CYP2F1, DKKL1, SCX, SLC47A2, HNRNPK, ZNF841, KCNJ12, SAXO2, C4orf51, ILDR1, LRRCC1, SKIDA1, ECD, GNG10, CD151, MON2, PPP1R1B, ICOSLG, HLA-DRB1, RSU1, RHBG, KCTD18,
LCMT1, ATP4A, TRIML2, SETD4, BTN2A2, ACOX1, GPATCH3, DGCR6L, EGF, WFDC2, CCDC69, CSNK1G2, RCBTB1, BST2, ZFHX4, C1orf226, ETS1, HTR1D, PUS7L, TMPRSS11E, SLBP, GARIN2, ZIC5, ZDHHC20, PHTF2,
MMP9, DYNLT2, UBL4A, TSLIG1, DPH7, PSMA7, HNRNPLL, PFKL, GPR180, GDF3, TCEAL1, ZBTB12, INTS4, SLC9D1, DNAJA2, STUB1, MAEA, DTWD2, ATXN2L, ASAP1, JUND, MRPL18, PTPRK, CTIF, ESRRA,
MATN3
